Gene set: GABRA5
Species: Homo sapiens
Database: Harmonizome dataset LINCS L1000 CMAP CRISPR Knockout Consensus Signatures
Description: gamma-aminobutyric acid (GABA) A receptor, alpha 5. GABA is the major inhibitory neurotransmitter in the mammalian brain where it acts at GABA-A receptors, which are ligand-gated chloride channels. Chloride conductance of these channels can be modulated by agents such as benzodiazepines that bind to the GABA-A receptor. At least 16 distinct subunits of GABA-A receptors have been identified. Transcript variants utilizing three different alternative non-coding first exons have been described. [provided by RefSeq, Jul 2008] (NCBI Entrez Gene Database, 2558)
Link: https://ncbi.nlm.nih.gov/gene/2558
Set type: gene perturbation
Association: gene-gene associations by differential expression of gene A following perturbation of gene B
Measurement: gene expression by L1000 assay

Increased expression (250):
LCN2, S100A8, IPO13, S100A9, ISG15, ENC1, HERC6, IFIT1, MX1, SLC25A14, SERPINB2, PLK2, STEAP1, PCP4, CXCL8, TFPI2, SVIL, ANO10, PDP1, IFI6, PEG10, SMURF2, RGS4, STAT1, BASP1,
PROS1, AREG, NPY, CYP1B1, TSPYL5, CRISP3, GADD45A, GULP1, HMGA1, FN1, SYNE3, INHBA, OAT, EREG, PRPF4, SLC38A1, MLF1, G0S2, KLHL24, PHLDA2, AHR, CLGN, PTK2B, GNAS, TNFRSF10B,
PLBD1, PDGFC, PENK, SCG5, PFN2, IFI44L, MLPH, WASF1, SEMA3C, FTH1, PPP1R15A, FLRT3, IFRD1, MMP8, GPNMB, PROM1, KLF2, TNFAIP3, NBPF10, PPM1H, DNAJC6, NAMPT, CEL, TIMM22, GDF15,
CEMIP, PLCB1, PTPRD, SPOCK1, SH3BP4, LAMP5, GOLGA8A, HTRA1, JUNB, XAF1, TSPAN5, CHST2, H2BC12, SLC19A2, SUCO, ALDH1A3, S100A12, SMS, OAS3, TSPO, PDPK1, SPATS2L, RBL2, SOCS5, SNAPC1,
PIK3R1, BIK, AGAP1, ADAMTS1, UBE2L6, PKD2, SIX1, KRAS, UGCG, HERC5, SLC25A36, HSPA1A, CLK4, WASL, CTBS, LGR5, ZBTB10, LOXL2, PHACTR1, PHYH, USP32, SMYD3, STK26, ODC1, S100A11,
SERPINI1, KCNS3, LDHB, SPRY2, CD9, PNMA8A, PIEZO1, YRDC, PRKAR2B, CACNA1A, EYA2, NAV3, WDR37, KMT5B, MIR22HG, JMJD6, DYNLL1, MX2, EFHD2, BAG2, CDC42EP3, COCH, CXCL3, DACT1, AGO3,
DDIT3, ZCCHC14, LDOC1, FOXD1, PLXNA1, IFI44, PKM, OTUD4, VAMP2, LAMB1, GLOD4, EFNB2, NCDN, AKR7A2, S100P, PAK1IP1, INTS6, HMOX1, CST6, FAAH, VEGFC, AK5, SPATA20, MMP1, KRT7,
TJP2, JUP, NR1D2, PARP12, STK39, SH3GLB2, LEF1, PTGER3, OAS2, FOXC1, CTSD, PRSS8, KDM6B, NFAT5, CXCL1, SATB2, ZBTB38, AGRN, TIPARP, CAPN1, CSPP1, ARMCX1, COL16A1, ATP13A3, NXN,
NT5E, TGIF1, DDAH1, LYN, CITED2, DVL3, DMXL2, CRY1, AKAP9, PDZRN3, MEIS2, VAV3, CFB, PLEKHB2, HIVEP1, TUFT1, COPS8, ZNF91, NID2, PLAAT4, LTF, ACVR1, CHD1, MICAL1, CX3CR1,
PHF1, CORO2B, APBA2, ATP2B1, FADS1, KIF1A, TSPYL4, ABCA2, SYNGR3, WDR3, HS2ST1, MDK, TPP2, BBX, NQO1, NOTCH1, ZSWIM8, PLSCR1, MOK, ZNF331, PILRB, YPEL5, FBXO34, ITGAM, BEX1

Decreased expression (250):
CD40, CASP10, CHEK2, CXCL14, FBLN5, NES, HPGD, NFATC3, IL32, RARRES2, TMEM176B, AQP1, AQP3, SELENOP, HBB, GSTT1, PUF60, ALDH1A1, ABLIM1, PLA2G2A, GSTA1, AKR1B10, TCIM, CPA3, RNASE1,
CYP3A5, RBM34, A2M, C1QA, STAB1, OLFM1, LGALS4, ANOS1, GIMAP4, ADH1B, RASIP1, SPARCL1, ABCA8, GRK5, SNX11, PON3, CALCRL, NID1, TMEM176A, CA2, FABP1, GIMAP6, FCGBP, NHERF1, C1QB,
EIF1AY, MALL, AK4, SERPINB5, PCSK5, VWF, IKBKE, HOPX, DEPP1, HNMT, NPY1R, PDGFD, P2RY14, FRZB, SOWAHC, SERPING1, GPX3, CFH, COXFA4L2, PTPRZ1, TFPI, LPCAT1, CEACAM5, PSMC3, FABP7,
TNIP1, TMEM100, CD93, CLIC5, C7, IL15, SAMSN1, PBX1, PDZK1, CDH5, HOXB7, PCK1, RGS5, RCBTB2, LY6D, CEACAM7, MTUS1, SLN, GIMAP5, CD36, ADAT1, TNFSF10, TNNC1, GIPC2, C1R,
HMGCS2, EDN3, CLCA4, ADH1C, CCR5, NDNF, MFAP4, SYNPO, CLU, PAPSS2, MAP7, UGT2B17, CCR2, GPM6A, CD163, CXCL6, ANG, DSG3, SCGB1D2, AGT, DNASE1L3, GPR171, RBM3, ARHGDIB, UXT,
MMP10, SPON1, NEDD9, TFF1, SPINK4, RHOF, RAPGEF5, CD52, LCP1, HSPB8, SLC26A3, LTB, TIE1, IGFBP2, GZMA, MYBPC1, TPD52, MAP3K7CL, CPE, RFTN1, ENPP2, SLAMF7, IL17RB, UGT2A3, MMP12,
ZBTB20, C3, PALLD, KRT1, ACTC1, VSIG4, CDCA4, CCT5, ANKS1B, LCK, IL33, MAN2A1, TMBIM6, CA9, CD8A, NTRK2, CD209, GNLY, ASF1B, EDNRB, ACKR3, NQO2, IL18, TACC1, JAM3,
CDC20, ACP5, MAOB, ABCA6, LRRN3, EGLN3, RUNX3, UGT2B28, CDO1, CARMIL1, ERAP2, SDC2, TSPAN8, MPZL2, OIP5, LYVE1, ABCG2, CHGB, LASP1, MYL2, CH25H, LPAR6, SLAMF1, IFI16, FXYD6,
ECI2, VWA5A, TFF3, NPTX2, RHOH, ACKR1, HAPLN1, FGFR1, GABRP, STON1, PCSK1, CYP2A6, TMEM204, MFAP2, GPC3, NPR3, CTSW, C8orf33, HEATR1, RPS6KA1, MRPS28, AGTR1, C4BPA, MSX1, TADA2A,
TGFBR3, HYOU1, CTSC, RNASE6, CD1E, CYP3A4, WFDC1, CARHSP1, CISH, PDIA3, CPS1, HPD, MKNK1, PPP2R1B, ANO1, COL4A3, SPINK5, EEF1A2, ZDHHC6, BMP2, SLC6A8, CCL4, DKK2, MUC2, MCAM
